# CPC014 MCF7 24H-s1170-10.0

Organism: Homo sapiens
Source: Enrichr library LINCS L1000 Chem Pert
Set type: genes differentially expressed after treatment with a drug or compound
Resource: https://clue.io/

Up-regulated or higher (94):
GAR1, DST, ZWINT, PROS1, EDNRB, FAM135A, CHD4, CCNA2, HUS1, CAPN1, CEP164, ABCF2, KCNK5, BAIAP2, ABI3BP, HCCS, CEP68, PSRC1, HSPH1, CAV3, PWP1, PTK2B, CASP6, ABCA5, GNAT1,
IGHM, ARID5B, ZXDB, APOC1, USP14, ZWILCH, DICER1, GUCY1B1, DTX2, ENSA, FOXG1, FRS2, DNMT3L, PPP1R17, ZNF821, AKR1C2, ADCY2, MIA2, SLC25A46, ADA, CLU, DUSP22, TAF1A, PPIA, CPT1A,
CASP10, CCND2, ARHGEF17, SYK, NVL, PNP, ESM1, GOLGA2, SYNE2, GUF1, DDIT4, BTN3A2, P4HA2, ASCL1, CYP1A2, PPP2R5D, HIC2, CFH, CAV2, ABI2, ZNF83, AQP1, CFAP68, RAD50, EDA,
KIAA0753, EI24, ADH5, FAM174C, PXMP2, HTR5A, FASTKD2, BCL7C, GYG2, KCNN4, ANK1, ARHGAP22, ZXDC, ALDH3A2, PEX5L, FERMT2, ODR4, ARHGAP19, PLPBP

Down-regulated or lower (141):
ABHD2, ACOT13, ACTA1, ACTB, ACTR5, ADAM5, ADCK2, ADCY1, ADGRE3, ADH5, AJAP1, ALOX12, ALOX12B, AMBRA1, AMD1, AMH, ANKHD1, ANKLE2, ANKRD27, ANKRD36BP2, ANXA3, APAF1, APOA1, APPBP2, ARHGAP26,
ARHGDIB, ARHGEF40, ARL1, ARMC8, ARSB, ASB1, ASTN1, ATP5MJ, ATP6V1D, BACH1, BAD, BCL6, BTN3A1, C2CD2, CASP10, CD47, CD84, CD86, CDC16, CDC23, CDC42EP3, CDH18, CDKL5, CENPA, CES3,
CETP, CHD9, CHI3L1, CHKA, CHST3, CIC, CLDN9, CNIH1, COA1, COL4A6, COL5A1, CRYBB1, CYP2D6, DAXX, DBN1, DCAKD, DDOST, DEGS1, DFFB, DLX4, DNPH1, DTNB, DUSP3, EED, EIF4EBP1,
EIF4G1, ELMO1, EPHA4, FERMT2, FGF18, FGFR2, FIRRM, FKBP4, FLJ11292, FOLH1, FRAT2, FUBP1, FUT2, GABRG2, GAS7, GFI1B, GK, GMIP, GNAS, GNB3, GPATCH3, GPLD1, GPR25, GPX7, GRID2,
GRK3, GSTA1, GTF2A1, GUCA2B, GUCY1A2, H2AC6, H2AC8, H2AZ2, H2BC5, HAMP, HNRNPC, HPGDS, HROB, IL1B, JMJD6, KCNK10, KIF14, KIFBP, KNOP1, LAGE3, LSR, ME2, MRM2, MTNAP1, MYL9,
NGRN, NUSAP1, OXCT1, PAFAH1B3, PLEKHH3, PSME2, PTPRC, RPN1, SACK1E, SNCA, STAT5B, TFDP1, TIMM17B, TRAM2, WASF3, ZC2HC1C
